Organism: Homo sapiens
Source: Harmonizome dataset LINCS L1000 CMAP CRISPR Knockout Consensus Signatures
Set type: gene perturbation
Association: gene-gene associations by differential expression of gene A following perturbation of gene B
Measurement: gene expression by L1000 assay

Increased expression (250):
LCN2, CXCL8, TSPYL5, RPS4Y1, LGALS13, PRKAR2B, AHNAK2, IFI6, NUSAP1, CCL20, TARP, S100A2, CELF2, RELB, UGCG, NPY, F2RL1, LAMP5, MXRA7, S100A9, STEAP1, ACP3, PTGIS, COMP, PCP4,
RNF144A, PEG3, DEFB1, IKZF1, MX1, CEACAM6, ENC1, GLTP, IFI27, PLA2G2A, CNN3, FGFR3, SLC44A4, PENK, NKX3-1, MEG3, C7, ARID4A, TGFBR2, CHP1, BCHE, NPIPB3, ADGRL2, S100A8, NSG1,
AKAP12, HEATR1, SST, FOSL2, SPTBN1, NBL1, RAB11FIP1, STK10, TYMS, HMGCS1, THBS4, PEG10, HPGD, SYT1, LY6D, ATP10B, RNASE1, ETS1, SRPX2, NUTF2, LBH, COCH, SORD, TCL1A, GSTA4,
S100A12, CD9, S100A7, GPX2, HSPA12A, POLE2, WDR47, WASL, WT1, FKBP1B, CEP15, CXCL1, HERC6, GPSM2, DES, TRIM16, SERPINB9, KLF2, IL6ST, ANXA3, OLFM4, GOLM1, MUC4, AOX1, AEBP1,
NCAM1, GSPT2, GUSBP3, LGR5, EMP1, RASSF2, PPP1R13B, PCLAF, PSD3, EZR, THBS1, LTBP1, NAT1, LTB, PTPRD, MYB, COX7A1, ALDH3A1, GATA6, MFAP4, TCF21, IL13RA2, GREB1, PDZD2, GUCY2C,
CLCA1, ARMCX1, CYP2B6, BAG2, PSAT1, RORA, HSPA2, ZNF432, ENDOD1, EMX2, SCNN1A, AXL, COLEC11, DHRS2, ZNF423, CTH, GPX1, NAV3, MPO, CERS6, CCND2, PTGES, FBN2, HTR2B, TMEM100,
FOXO1, SLC12A2, MAPKAPK5, ACOT9, ARG1, NLRP2, MOXD1, MDK, SNRPF, DCN, PDZD8, RLIG1, DPT, IGFBP2, EPHX3, SFN, SEC61G, SLCO1B3, PRKCB, NDN, C1QTNF3, PROCR, UCHL1, SERPINB7, REXO2,
HAL, ZNF652, SMAD5, ZBTB18, PI3, MAP9, NIP7, SMURF2, MAGEH1, NMT2, KRT13, LDB3, IRF9, ADRB2, TENM4, CYP4B1, CAB39, CCN5, PCNA, MAL, DKK3, UBE2N, XAF1, PLBD1, KLF7,
PLN, NMU, IDS, SPRR1B, DDX3Y, RFK, SPINK5, CDC42SE1, ATP2B4, LOXL2, LAPTM5, MS4A1, NSDHL, CDC42, CASP8, RUBCNL, DCHS1, PLA1A, CH25H, SERINC5, ELOVL5, CLEC11A, ADORA2B, PXDN, F2R,
COL16A1, SNAPC1, ME3, ALOX5AP, ST3GAL5, GMPR, ABCC4, LSM12, KRT6A, MARCHF3, CSTA, PLAU, DACH1, SLC19A2, FGFR1, SCG5, SLC22A3, FRS2, ELANE, OSR2, AREL1, LAMC1, BNC2, ALOX15B, PLAT

Decreased expression (250):
POSTN, SCGB2A2, KYNU, SCGB1D2, GABRP, RNF128, PODXL, JCHAIN, OBSL1, SERPINA1, BHLHE41, MAP7, EEF1A2, MET, ARNT2, APOBEC3B, PROM1, HSPA6, STC2, KRT7, HEY1, LCP1, A2M, DENND1B, NES,
KRT17, SLC1A1, AQP1, TMT1A, CD40, GALNT3, CA2, FUT1, SCGB2A1, YTHDF1, FOLR1, FABP4, MRTFB, KRT18, ORC1, CXCL9, RCAN1, ANPEP, CGA, IL17RB, SMYD2, PLPP3, OXTR, NTRK2, LMBRD1,
TM4SF1, FKBP11, EPCAM, PLXND1, HTATIP2, DIO1, CDK5RAP3, ITPRID2, SIRT3, GRB7, XIC, LRP2, AKR1C3, GRIA2, STEAP3, KMO, HK2, SLCO4A1, PCOLCE, PFKP, HMGA1, ADM, TADA2A, TENT5A, KIF20A,
COL3A1, PERP, CPE, FAM13A, KRT19, KANK1, BTF3P11, COL15A1, BID, RBM47, ZFP36L2, TRPS1, CRELD2, STC1, VPS28, PDE8B, SDC4, HMGN3, ADCY1, ATAD2, TFPI, CBS, ELF5, RGCC, SUN1,
ID1, MAP3K5, FKBP4, DEPP1, VTCN1, PLVAP, KCNJ16, TBX2, FBP1, PLK1, L1CAM, STX4, KIF14, WIPI1, SALL1, CP, ATP9A, NHERF1, LTF, LY75, PCSK1, BAMBI, PSMD10, CXCL14, TACSTD2,
INHBB, FOXJ3, MBD2, SPINK2, CXCL10, EIF6, RAB25, CYP1B1, TESK1, IGFBP5, HGH1, CTSZ, PRR7, KIF2C, HNMT, CPSF1, CDH1, DUSP2, FNDC3A, VNN1, IKBKE, PAPSS1, IDO1, TNC, TM9SF3,
TGFB1, ASPH, LEPROT, C3, IARS2, C1orf115, SOX11, BBOX1, CUTA, CRABP1, UGT2B28, ADAM12, ZMIZ1, MAP2K6, PCBP2, AMDHD2, DCSTAMP, CD93, MXI1, CTNND2, NOTCH3, COQ8A, PIH1D1, GARRE1, SLC6A14,
ANOS1, HAT1, FLT1, PLAAT3, BCAS3, ROPN1B, MDFIC, HNRNPH3, YBX1, VEGFA, EHBP1, ADGRL4, EN1, SEZ6L2, YIF1A, CADM1, RGS5, PMP22, PAX6, VLDLR, TBC1D31, NELL2, COL9A3, CD86, RGL2,
THEM6, DDIT4, SNX13, GNAS, EXO1, PLOD2, LUM, SEL1L, PPFIBP2, UCKL1, RASGRP3, ST18, TALDO1, SSR4, HSD17B2, TAGLN, CXCL11, NFKBIE, ACAA2, TTC3, WNT5A, SLPI, PTN, CCL8, AQP3,
SLC2A5, PCMTD2, PPFIA1, RAP2A, ACTA2, USP13, ADGRG1, BPTF, LY96, RB1, TMED5, CXXC1, GLUL, MCUR1, CXCL13, PRR14, SEPTIN10, TFAP2C, TSC22D1, H1-10, CNDP2, NR1H3, MACROD1, PIEZO1, NEMP1

Gene set: TRPC3
transient receptor potential cation channel, subfamily C, member 3. The protein encoded by this gene is a membrane protein that can form a non-selective channel permeable to calcium and other cations. The encoded protein appears to be induced to form channels by a receptor tyrosine kinase-activated phosphatidylinositol second messenger system and also by depletion of intracellular calcium stores. Two transcript variants encoding different isoforms have been found for this gene. [provided by RefSeq, Oct 2011] (NCBI Entrez Gene Database, 7222)
Link: https://ncbi.nlm.nih.gov/gene/7222
